CPC005 A549 24H-pentobarbital-10.0
Homo sapiens, Enrichr library LINCS L1000 Chem Pert

Set type: genes differentially expressed after treatment with a drug or compound
Resource: https://clue.io/

Up-regulated or higher (193):
IL16, XK, KDM6A, CXCR5, FGF8, MOG, ADRA1A, TAPBPL, BAZ2A, LAMP2, KCNJ5, PCNA, ADCY9, ACD, HOMER3, LHX1, INO80B, CSAD, ECPAS, MEAK7, SFRP1, ARSD, IPPK, TNK2, CDC42EP4,
PCBD1, DBP, CACNA1G, GNG5, SNX27, IFIT2, CAST, GPATCH8, HOMER2, ABHD6, PPCDC, CLU, ALOX5AP, DBI, IFT81, PIK3C3, KLHL9, NQO2, AIF1, PDGFRA, CROCCP3, SORBS1, WWOX, PDX1, TG,
KCNJ13, CD80, TMEM165, MMP2, IGFALS, NPHS1, ENSA, TJAP1, ZNHIT6, FZR1, CLOCK, RNF167, TBX10, MPZL1, ABCB6, DCAF15, FERMT2, CPNE6, KDM5B, POU4F2, ASPN, PPFIBP2, TBC1D13, CTSE, PRR16,
KCNS1, ZNF783, PSMD10, KCNJ12, DICER1, RPA1, PTPRF, NPEPL1, DEFB1, CWC25, HAVCR1, KDM4A, OSBPL7, KCNJ14, SNX11, CAD, FOXM1, ZXDC, COPS7B, PPBP, ITGB1BP1, NUP210, TOMM34, MIA2, PRR14,
IGF1R, WSB1, SYNRG, IGHMBP2, HSPA4, P2RY13, ISL1, CCND2, BICD2, IER3, NUDT9, HUNK, SLC25A4, PAFAH1B1, ATRAID, KIR3DL1, NPM1, AKAP13, ITGA4, CYP1A2, TCTN1, AQP7, MVB12B, CHRM3, GNB1,
FKBP1A, ZNHIT2, FBXO24, HMBS, MCTP1, IMPG1, SHTN1, IGHM, ZNF329, DNMT1, KCNK15, UGDH, GJB3, IFNA14, CEBPZ, PTMA, DTNA, TXNRD1, FOXC2, DSN1, GULP1, KCNMA1, NPHP4, ZNF493, ANKRD12,
TM6SF1, COL4A3, CEP68, NRXN2, COLQ, TPSB2, KCND3, MDN1, PRKX, KARS1, HADH, KCNK7, KCNA2, LMO4, TAX1BP1, UCP3, MPP3, ITPR1, GFUS, PRNP, CHP2, BRD3OS, CD24, YRDC, API5,
COPS8, TCEAL4, MOCS2, HUS1, PSG1, REEP4, NRXN3, LCN2, NPR1, RREB1, IFT122, HTR3A, CPOX, CLCNKB, OAT, STK38, LGR4, PPP2R5B

Down-regulated or lower (100):
CANX PLEKHJ1 CHD7 DNAJC4 DRD1 EIF1AX GABRA4 ARTN USP14 DEXI STK10 NXT1 APEH CD86 C6orf62 ARHGAP35 ERG MRPL24 EPB41L1 GLUD2 RALGDS ACACB GRB14 PRB1 EVA1B
CCDC121 ABCA5 B3GALT1 NTRK2 WIPI1 DOCK2 CASP10 ZNF862 H4C4 DSG2 CCR10 ARPP19 HLF DNASE1L1 CPSF1 EHMT1 C10orf95 CAPRIN2 ABCF3 ARL4C NCAPD2 ARHGAP25 BAHD1 CCL22 AP1M2
TOR1A COL8A1 HLTF DYNLL1 BCL10 CAV2 FDPS PUM2 CES2 H2AC11 LAMB4 HEBP1 REX1BD PVRIG CCDC22 RMC1 TIMELESS TMT1A ADAM11 CIB2 SLC26A1 CD47 DICER1 ESS2 ASMT
DNTTIP2 BFAR CENPS ADSS2 AMIGO2 RRN3 ATF7IP BABAM2 YJU2 ATF4 FAM120A ACRV1 CLEC4M PLXND1 NOP14-AS1 ADGRB1 FAT4 ARID1A BTC DHRS2 TIPARP ZNF91 CLDN7 CFLAR EHD1
